Gene list: VPS9D1
Species: Homo sapiens
Database: Harmonizome dataset LINCS L1000 CMAP CRISPR Knockout Consensus Signatures
Description: VPS9 domain containing 1.  (NCBI Entrez Gene Database, 9605)
Link: https://ncbi.nlm.nih.gov/gene/9605
Set type: gene perturbation
Association: gene-gene associations by differential expression of gene A following perturbation of gene B
Measurement: gene expression by L1000 assay

Increased expression (248):
CHI3L1, ALOX5, FGFR3, JCHAIN, TPSAB1, OLFM4, TMSB15A, TM9SF3, RNASE1, FASN, CPA3, NMU, VCAM1, ADIRF, DCXR, DNAJA3, CHP1, SPCS3, TMEM106B, ABCC4, NFATC3, NPY, BGN, FCER1A, PPA2,
RPA3, POLE2, PCP4, PRIM1, GGH, CCNB2, NEK2, SH3BGRL, TARP, RLIG1, SLC37A4, RPS4Y1, SCD, MRTFB, CENPU, FRZB, CDC7, GUCY1B1, MYBL1, CD40, LST1, ARG1, SLBP, GINS1, MAD2L1,
ALDH5A1, MCM6, GPSM2, GLO1, ENPP4, EIF1AY, RAB13, CYP1B1, CDC45, HELLS, FCGR2B, LBR, DEGS1, ELOVL6, LEPR, CTNND1, TMPO, PRKCB, TECR, SLC3A1, LEF1, ALOX15B, CD52, CLGN, HADHA,
IGFBP2, GLUD1, PTMS, TMEM106C, RAPSN, ZBTB18, NUCKS1, RBBP8, ENC1, PLEKHF2, SRP9, SC5D, PAK1IP1, TIPRL, KRAS, CLC, DHCR24, IDH2, ANXA4, ACP3, STAB1, EIF2AK2, COL6A2, SUV39H1, SRGN,
TFR2, HMGB2, NNMT, HMGB3, RNF43, SPON1, EIF4E, DEFA4, PUF60, NUSAP1, INSIG1, CLEC10A, ACAT2, ID4, PTPRZ1, DHFR, SHB, DBF4, ACTL6A, PENK, C1orf54, CDT1, ERI2, PID1, CUX2,
CIT, CDKN1B, CCNF, EMILIN1, HSD17B6, GUCY1A1, GTF3A, NRGN, NIPSNAP2, MAZ, ARNT2, MSMO1, AMH, CETN2, CYP2E1, SCN3A, SIRT3, LSM2, SLC7A8, PCCA, KDM5D, SGMS1, PAGE4, ITGA8, EFNB2,
TRIB2, E2F2, ZNF589, OIP5, HSD11B1, APMAP, CCDC47, SERPINA1, EFHC2, THOC6, NUDT1, HPF1, KAT2B, SPON2, THAP12, AQP1, HSPA13, JAG1, NELL1, CST7, SUB1, RACGAP1, NUDT4, BIRC5, ADAM9,
PLPPR1, CSF2RB, EPHA4, CDKN2C, HMGN5, ANPEP, DLGAP5, CDC20, PRUNE2, BANK1, CD38, MSLN, G3BP2, SDC1, NSL1, ARL4A, HAT1, DESI1, MINPP1, TUBG1, TNFSF13B, KLK2, ITGB3BP, DPYSL3, ZFP36L1,
AQP9, KYAT3, CRYM, ZCCHC10, AZF1, PTK2B, SLCO1B3, HCFC1R1, HMMR, TXNIP, PSTPIP2, PLA2G4A, NEFH, CDK1, GARS1, CIAO3, THY1, EML3, TXNDC9, CBR4, FKBP1B, DEK, BRCA1, TPST2, HOXB2,
GSAP, MEIS2, THAP7, AKR7A2, ARHGAP33, COG2, CCNA2, GRAMD1C, TMEM254, PLA2G7, CD209, IL1R1, HMGN2, NPTX2, TSNAX, PSIP1, FECH, APIP, ENPP2, TOP2A, FPR1, IARS2, REG3A

Decreased expression (248):
GAPDH, CXCL8, KYNU, SERPINB2, SFRP1, KRT7, ATF3, KLF6, ADM, DKK1, MX1, COL15A1, ISG20, TFF1, CD55, CHGB, IFI27, HMOX1, TNFAIP3, STC1, TENT5A, STX1A, FHL2, MVP, FABP4,
ISG15, IFI44L, VLDLR, DNAJB2, IFIT1, CXCL5, FOSB, FN1, TRIM22, TFPI2, XIC, CRYAB, MX2, CDKN1A, PMAIP1, ABLIM1, ADAMTS1, SAMD9, C3, STAT1, MFAP5, IFIT3, FNDC3B, S100A7, SPRR3,
HSPB8, CITED2, HSPA1A, SNHG14, PLIN3, EGR1, PPP1R15A, MTUS1, BST2, NFKBIA, LGALS3BP, ADAM10, TNFRSF10B, RBMS1, CLTB, AKR1B10, KRT17, MLXIP, PLCB4, TM4SF1, PTHLH, POLG2, GPRC5A, KLF4, MAP7,
HSPA6, LAMA2, TGFBR3, HERC6, DUSP5, MGLL, RIGI, IL6, CCN2, S100A10, OAS1, SPATS2L, OAS2, ACKR3, RSRC2, ALDH1A3, NDRG1, HSP90AA1, SGK1, EIF5, IKBKE, AHNAK2, IFI44, PEG3, RSAD2,
RAB11FIP1, ALDH3B1, HLA-B, PAM, CLEC2B, TAP1, IL32, EEIG1, CTTN, OLFML2A, UPK1B, CXCL1, PROM1, TSPAN1, GNG11, TNNC1, MAGEA3, RRP12, PIP, F2RL1, EPB41L3, IL1RN, GUCY2C, CTSC, ST3GAL1,
FLT3, GBP2, TXN, FBN2, DDX21, B4GALT4, NFKB1, OXTR, AKR1B1, MEIS1, DNAJA1, ACAA1, DNMT3A, IFIH1, GOLGB1, AHSA1, PODXL, MCM2, DUSP10, ADAMTS5, GAB2, IL6R, IRF1, AIM2, MAFF,
PRSS23, LAMB3, RRAD, PTPRM, FOSL2, REEP5, COG7, MT2A, ASAP1, TGFA, BTG2, ERAP2, DSP, PLK3, SAT1, EDN3, HSPH1, IFI6, FNBP1, HSPA2, IGFBP6, SLC35G2, RASSF2, LAMA3, ASPH,
MAST4, TNIP1, ACTG2, PARP12, TTN, CMAHP, JAK1, RET, SNAPC1, PNN, DST, PEG10, THBD, MIR22HG, OAS3, RBM5, ELL2, LGALS13, MAP4K4, MKNK2, PFKP, SS18, ABHD4, GLRX, HSP90AB1,
PDGFRL, LASP1, TCP1, GRAMD2B, JPT1, FXR1, RELB, GCH1, MAGEA12, PRNP, GCNT3, POLDIP2, COL9A3, CGA, SERPINB8, TRIM16, TDRD7, TRIP6, HSPB1, PRL, RAB3GAP2, KRT13, SP100, DHRS9, LPIN1,
GNA14, SPRR2B, SERINC1, TFG, MATN2, JMJD1C, PSCA, RALB, SOX4, COPA, L1CAM, YIPF5, MEG3, PITX1, ARL6IP5, SERPINE1, CXADR, ARL14, PMP22, NOLC1, PLCE1, MYO1B, ACTA2
